Organism: Homo sapiens
Source: Enrichr library LINCS L1000 Chem Pert Consensus Sigs
Set type: genes differentially expressed after treatment with a drug or compound
Resource: https://maayanlab.cloud/sigcom-lincs/#/Download

Up-regulated or higher (247):
A2M ABCC4 ACTC1 ADAM23 ADGRG6 AGT AKR1C2 ALDH5A1 ANK2 ANXA1 APOC2 ARHGAP32 ASAP2 ASPA ASRGL1 ASS1 ATF3 ATF4 ATP5ME AUH BATF3 BBOX1 BGN BMP6 CASP10
CCL20 CD44 CD7 CD99 CDH19 CDK5R1 CFB CHEK2 CHI3L2 CHL1 CHST1 CLDN10 CLIC4 COL9A3 COPS5 CORO1A CUTC CYP1B1 DDX21 DEPP1 DEPTOR DES DKK3 DLK1 DOK5
DZIP1 EDN1 EEIG1 ELOVL2 ELOVL4 EMP1 ENAH F3 FAIM2 FGF13 FGFR3 FZD6 GABRE GATM GBP1 GINS3 GMPR GPER1 GPNMB GSTM3 HAGH HEBP1 HIP1R HLA-DMA HMG20B
HOXC10 HSD17B12 HSPB8 ICAM2 IFI16 IFI44 IFRD2 IGF2BP3 IGLL1 IL2RG ISOC1 ITGAE ITM2A ITM2C JAM3 KLHDC2 KRT13 LAPTM5 LCN2 LOX LPAR6 LY96 LYPD1 M6PR MAGEA3
MAGEA6 MATN2 ME2 MFF MFNG MGLL MGP MICU2 MMP7 MOXD1 MPPED2 MREG MRPL57 MRPS12 MRPS16 MRPS35 MSN MTDH MTUS1 NBL1 NCK1 NEFH NFKBIB NLGN4X NMI
NOL4 NOS3 NOTCH1 NPEPL1 NPY NPY1R NQO1 NQO2 NRCAM NRN1 NUDT11 NUPR1 OAZ1 OPHN1 OPTN OSBPL3 P2RX5 PAK6 PALMD PCMTD2 PEG3 PEX5 PIGG PIP4K2B PIR
PLAAT4 PLAC8 PLAT PLCL1 PLEKHA5 PLLP PMEPA1 PMM1 PMP2 POLR2I PPP1R3C PPP2R2B PRKDC PRKX PRRG1 PRUNE2 PSMB8 PSMD8 PTPN6 PTPRZ1 QPRT RAB15 RAD21 RAD51AP1 RB1CC1
RBM34 RDH11 REEP1 RELB RGS10 RGS20 RGS3 RNF167 ROBO1 S100B S100P SAR1B SC5D SCD SCG2 SCML1 SCML2 SERINC5 SERPINA3 SERPINA5 SFTPA2 SHOX2 SLC25A32 SLC2A5 SLC35G2
SLC38A6 SLC75A1 SLC7A11 SLPI SMC1A SORL1 SPAG1 SPAG16 SPON1 SQLE SRPX2 SSBP2 SSPN SST STAT5A STAT5B STEAP1 STOM STX18 STX1A SUCLA2 TCEA1 TCIM TCTN2 TERF1
TIMM9 TLK1 TM4SF1 TMEM135 TMEM255A TMEM38B TNFRSF11B TOR1A TRIB2 TRIM36 TSPAN7 UBE2D2 UCP2 UQCR10 VAMP1 WASHC4 WFDC1 WNK1 WNT5A WWP1 WWTR1 ZW10

Down-regulated or lower (247):
PRR11, CANT1, ZNF44, AREG, GNA13, MAP7, SLC26A3, TPBG, VEGFC, XCL1, AGRN, LLGL2, NOTCH2NLA, POLR2L, RTL8C, CBX1, ZNF91, GLIPR1, ZNF22, PDIA3, CD8A, TLR4, ZNF394, MAVS, MT1X,
SCGB2A1, ZNF586, SCGB1D2, RPS4Y1, RAB20, FST, ZNF160, ECHDC2, S100A12, SEC14L1, SOX9, FNDC3B, U2AF1, KIAA0319L, ECI2, TCN1, CA12, MAP2K1, LRRC37A3, FUCA1, HNRNPM, PUM1, PHACTR2, EIF1AY, NDRG3,
KRT19, ZNF665, ISG20L2, PLP2, NMU, AGO1, SMURF2, HMGB3, B4GALT5, EIF2S3, IL10RB, POU2F1, MXRA7, ALDH1A1, DLD, CTBP2, PPID, MNDA, EZR, TXNIP, CYTIP, ATP6V0D1, ASB13, CFD, MYCL,
TK1, S100A7, MYB, JMJD6, SEMA4C, PSAP, NETO2, CX3CR1, GZMK, CKS2, CLDN7, FSD1, SAP30BP, SCGB2A2, CHMP4A, BTG2, MMP9, NUP62, EIF3I, TNFRSF10B, STX3, CDC20, TFF3, AQP9, MT1G,
TCF7L2, KRT5, RAB11FIP1, GRB2, LAMB1, BASP1, FCGBP, PTP4A1, MICAL2, GJA1, PGRMC1, ELANE, CAPN2, TOB1, POLG2, ZNF611, KRT20, ENC1, MARCKS, LITAF, MARCKSL1, ZNF264, ATP8B1, HP1BP3, IDI1,
YME1L1, MLPH, S100A9, CD14, RBPJ, ETV1, FRAT2, CACNA2D2, CHMP1B, ANPEP, ZNF430, PHF20, TFPI2, PIP, S100A8, IVNS1ABP, PSMB2, ADAMTS1, ZNF395, CD200, SLCO4A1, UBQLN2, IGFBP4, WSB1, ATP5F1C,
DDX3Y, CAST, ZNF331, TRAPPC3, CCR7, SIK1, ZNF721, PERP, SLC20A1, CERS6, NAIP, LYZ, DOP1B, GATA6, RRAGC, GAB2, ODC1, ENTPD4, MS4A3, CUL2, HAS2, HIRA, DFFA, ALCAM, BTG1,
SCAF4, APLP2, LDOC1, CDH1, SAMHD1, ANKRD12, TFF1, KRT7, GLA, MUC2, INHBA, NPIPB3, GALNT3, AAMDC, ZNF248, MAGOH, ADAM8, RND3, SLC38A1, HSP90AA1, AGO3, ZNF43, RIPK1, FKBP11, ZNF652,
MCL1, VCAN, SPINK4, PDGFD, IGF1, MT1F, NEDD9, PLIN2, GGA3, ZKSCAN1, DSP, KLRK1, KLF9, NBPF10, SCARB2, GNLY, REL, GRB7, CXXC4, TES, DACH1, UGT2B15, F13A1, CRK, KRT8,
GZMB, RAD23B, JCHAIN, JMJD1C, PPL, VIM, INHBB, CCL5, RIN2, EIF4A3, RBM47, PLOD3, TSPAN4, TCF4, AMMECR1, UBE2G2, TIMP2, PDAP1, TOX3, IL17RA, FPR1, SEL1L3

Gene set: Hexamethonium
